LJP006 SKBR3 24H-gefitinib-10
Homo sapiens, Enrichr library LINCS L1000 Chem Pert

Set type: genes differentially expressed after treatment with a drug or compound
Resource: https://clue.io/

Up-regulated or higher (47):
SLC7A7, DRAM1, GALNT7, SH3YL1, COL9A2, MSRA, TSC22D1, NEAT1, ZMAT3, KLHDC2, ALDH5A1, DDIT4, CD9, MAGED2, RABGAP1L, PIP5K1B, COBL, PHGDH, GOLGA5, SLC67A1, DSTN, PRUNE2, PDE4DIP, GSN, WFDC2,
FBP1, NUPR1, TRAF5, IFITM1, PMM2, SCNN1A, MUC16, N4BP2L2, IFI27, TRIM2, PYCARD, CAPN2, VTCN1, LDLR, IDS, CD55, PCK1, MFAP5, MVP, MTSS1, ERBB3, CRIP1

Down-regulated or lower (85):
ABCA8, ADH1B, AKR1C1, AKR1C2, ATAD2, BIRC5, CCL19, CCL2, CCL21, CCNA2, CCND2, CCNF, CDC20, CDC25A, CDC42, CDCA3, CDK1, CDKN3, COL6A3, CXCL13, CXCL14, CXCL9, DCN, DHRS2, DIO2,
DLC1, DLX2, EZH2, FABP5, FLRT2, FRZB, FZD7, GINS2, GNAS, H2AX, HBB, HMGB2, HOXA5, HOXC6, ID1, ID3, IFRD2, IGKV1-5, IGKV4-1, ITM2A, JPT1, KIF20A, KPNA2, LAMP5, LTF,
LYZ, MARCKSL1, MCM4, MYLK, NID2, NPTX2, NPY1R, NR2F1, NUP85, NUSAP1, P2RX5, PLK1, RRM1, RRM2, SERPINE2, SKAP2, SLC6A15, SLIT2, SMC4, SRM, STMN1, TACC3, TAGLN, TCF4, TFPI,
TGFBI, TPM1, TPX2, TUBA4A, TYMS, UBE2C, UBE2S, WIF1, YKT6, ZWINT
